# CRCGN011_HEPG2_24H:H02

Organism: Homo sapiens
Source: Harmonizome dataset Carcinogenome Chemical Perturbation Carcinogenicity Signatures
Set type: small molecule perturbation
Association: gene-small molecule perturbation associations by differential expression of gene following small molecule perturbation
Measurement: gene expression by L1000 assay

2-aminoanthraquinone 19.7 um perturbation at 24 h in HEPG2 (Carcinogenome)

Increased expression (22):
AGL, UBQLN2, PPARG, ABCC5, KCNK1, PAF1, MTHFD2, NUDT9, LOC122526780, PCK2, DHDDS, PLS1, FASTKD5, TEX10, ZNF589, TXNRD1, PHKA1, RRS1, HMGA2, EZH2, CTNNAL1, CALU

Decreased expression (28):
- USP6NL (USP6 N-terminal like)
- CDKN1B (cyclin dependent kinase inhibitor 1B)
- DNM1L (dynamin 1L)
- IARS2 (isoleucyl-tRNA synthetase 2, mitochondrial)
- ST6GALNAC2 (ST6 N-acetylgalactosaminide alpha-2,6-sialyltransferase 2)
- TCTN1 (tectonic family member 1)
- LDHD (lactate dehydrogenase D)
- DHRS7 (dehydrogenase/reductase 7)
- FBXL12 (F-box and leucine rich repeat protein 12)
- GNAS (GNAS complex locus)
- TLE1 (TLE family member 1, transcriptional corepressor)
- CCNB2 (cyclin B2)
- GRWD1 (glutamate rich WD repeat containing 1)
- FDFT1 (farnesyl-diphosphate farnesyltransferase 1)
- WASHC4 (WASH complex subunit 4)
- ALDOC (aldolase, fructose-bisphosphate C)
- HMGCS1 (3-hydroxy-3-methylglutaryl-CoA synthase 1)
- TM9SF3 (transmembrane 9 superfamily member 3)
- MYL9 (myosin light chain 9)
- SOAT2 (sterol O-acyltransferase 2)
- ID2 (inhibitor of DNA binding 2)
- PSMC5 (proteasome 26S subunit, ATPase 5)
- HIC1 (HIC ZBTB transcriptional repressor 1)
- BEAN1 (brain expressed associated with NEDD4 1)
- SCAND1 (SCAN domain containing 1)
- PEG10 (paternally expressed 10)
- LRFN3 (leucine rich repeat and fibronectin type III domain containing 3)
- SLC35F2 (solute carrier family 35 member F2)
